Organism: Homo sapiens
Source: Harmonizome dataset LINCS L1000 CMAP CRISPR Knockout Consensus Signatures
Set type: gene perturbation
Association: gene-gene associations by differential expression of gene A following perturbation of gene B
Measurement: gene expression by L1000 assay

Increased expression (250):
TNFAIP3, EVI2A, SMC1A, CD200, MAL, CD52, RGS10, LSM5, LAMC2, ADO, DMAC2L, SPINK1, RNASE6, NFKBIE, SLC4A4, FCGBP, GPX2, RNF167, VAMP8, SPINT2, F2RL1, COG7, GOLT1B, EPCAM, SKAP2,
SGPP1, IER5, SLC7A7, RBM34, KYNU, CD48, CAMK2N1, ZFAND1, PEX2, PLK1, SNRPG, CLEC2B, APOBEC3G, ADH5, AK4, CTSS, AOC1, FAR2, PPARG, CGRRF1, MCTS1, ARHGAP15, ENC1, ETFB, CKS2,
C1orf54, RBM3, THBS1, RNF128, PTHLH, LGALS2, H2AC25, SAMSN1, SLC39A8, AGT, ARHGDIB, PFDN4, INAVA, RFK, HLA-DMB, SFN, MMP7, SCG5, NDUFB5, NDUFB1, GMFG, PCP4, LYN, PADI2, GLIPR1,
MCTP1, CD3D, GUCY1A1, PTDSS1, KRT8, PPP1R16B, COX4I1, CNIH1, LEFTY1, GALNT3, S100A10, DNAJB4, ATP5MJ, MAGT1, CYTIP, FAM162A, CXCL8, DKK1, CDH1, ZG16, FN1, SUPT3H, MAP2K6, IFT52, NRIP3,
CHST1, RCBTB2, CLDN8, KRT7, TRAPPC3, FXYD5, ANXA4, TXNDC9, CXCL13, ST14, CXCL2, CSTA, ACTA2, PIGP, RGS1, MAFF, IFT20, CD86, EGR2, MRPS33, NPC2, MMP12, LZTS3, SPON1, GIMAP6,
AHCY, FXYD2, LAGE3, REEP5, CD69, COTL1, LPAR6, MS4A4A, RPA3, POSTN, PITPNC1, PHACTR1, NNMT, RNF7, TADA2A, GNAO1, CRIPT, IFT25, LITAF, COX7A2, TIMM8B, RPS27L, NFU1, CALB1, ZNF226,
MRPL19, PRDX4, YWHAZ, PSMD10, RPS5, SLAMF7, TMEM176A, LY96, CA12, ITM2A, DLK1, MICAL2, PTGER4, LGALS9, HTATIP2, NSL1, SYNGR3, IL2RG, NEDD9, TIMM9, RCAN2, LCN2, SST, GSTO1, C1QBP,
PRKCH, LXN, GTF2H5, GPR183, NPIPB3, AMACR, COA3, MGAT4A, LY86, HACD2, MRPL40, FERMT1, MRPS18A, SPINK2, MRPL17, POLB, KCNJ16, SLPI, SERPINI1, CD27, YIPF5, RBM7, TP53I3, GM2A, ATP5F1E,
COMMD8, IGBP1, LACTB2, MPC2, PIK3IP1, SMAD2, AMIGO2, AGA, RRAS2, CLEC7A, CERT1, CLDN7, PTTG1, FDX1, CIB1, NDRG1, HDAC9, TSPAN8, PIEZO2, ACOT9, THOC7, ATP8B1, SPAG1, SNHG32, CNN1,
ADK, RARRES1, WASHC3, PFKP, ACOT8, KLF10, ZNHIT3, EIF3H, LYPLA1, CREM, SLC35D2, SERPINA1, CYCS, LETMD1, AREG, IKBKE, PROM1, S100A7, CASP4, ZNF652, WFDC2, SLA, CD53, ATP5F1C, CDK1

Decreased expression (249):
DNAJA3, SCGB1D2, NFATC3, SCGB2A2, TBC1D9, AZGP1, CLU, RTN2, CHAC1, LUM, ESR1, PILRB, KDM5D, LRIG1, ACADVL, SCUBE2, SERPING1, EEF1A2, DEFA4, HBD, HBB, CD320, GATA2, S100A12, EIF1AY,
PTCH1, CRISP3, TBC1D9B, ASNS, VTCN1, MTCL1, TWIST1, ENAH, IGFBP2, STC2, DCN, STIP1, APOD, AZU1, ACSL1, CTSG, CAV1, ELANE, C1R, MCOLN1, ACTN4, OSR2, SLCO4A1, ECM1, CFD,
PLXNB2, KANK1, PAFAH1B1, GPD1L, SETD5, ARG1, CCN2, PPL, FBLN2, CRABP2, CSRP2, PSAT1, TNFRSF1A, RBM26, RAF1, LTF, ACTA1, KLHL41, SLC39A14, TSPAN13, TBX3, S100A8, RND3, ZEB1, CKM,
CSF2RB, PXDN, ZBTB18, SELENBP1, CFI, FCGR3B, RRAGA, PDGFRL, MYC, CITED2, PCMTD2, MMP2, LTBP2, TPSAB1, NPIPA1, LEF1, CSK, PKD1P1, NBPF10, CAMP, MFAP4, C1S, AKAP8L, KANK2, FBLN1,
SFRP1, BEX3, SCGB2A1, CENPT, SEC14L1, SLC16A6, NKTR, FUS, CYP3A4, RALGDS, RAPSN, NFE2L1, MX1, TXLNA, NOTCH2, H1-0, NOTCH2NLA, DMPK, SLC38A2, HSPB8, VCL, SLC24A3, PRDX2, LHFPL6, TIMP3,
ELP1, SERPINF1, ENO3, ECHDC2, SLC25A37, RPL10, FSTL1, ADH1B, CLC, DNMT1, FAM193B, CCNL2, WLS, CADPS2, PUS7, EPHX1, CPA3, TRIO, SLC35E2B, COL6A2, ANKRD11, ELAC2, ZNF117, CLGN, COPS7A,
TNNI2, TFAP2C, PCGF3, KLK11, S100A4, ABCF3, DPT, CEACAM8, ADI1, ANKRD10, PRG2, NPR2, DUSP5, EDRF1, GULP1, DDAH1, BPI, MS4A3, ANXA3, ACIN1, SIAH2, G0S2, APMAP, NFIB, INHBE,
ZNF750, CDC34, ARHGAP29, SPON2, TTN, CUL4A, AUTS2, MYL2, NBEAL2, LY6E, LYZ, SHMT1, MACROD1, GSTA1, UBAP2L, SLC39A6, IL1R1, LOXL1, NES, NXN, TRIB2, NINL, KAZN, GAS1, P4HB,
CDK2AP1, SLIT2, BCHE, IRS1, DVL1, LAMB2, EPHA2, FGFR1, TENT4A, IGFBP5, ITIH3, ATP2A1, TNNC2, KIAA0232, BANK1, CYP2E1, HDC, GABBR1, DYNLL1, CXCL6, NIT1, PAXIP1, GOLGA4, NEAT1, CNN3,
SOX11, ETS2, TERF2, PDLIM2, CYP2C8, PDZD8, MYBL1, HGS, FAM110B, NPC1, F9, IGF1, MYH2, TPM2, SDC3, LRRC17, ADIPOR2, VAMP1, B4GALT5, SNRNP70, ITIH1, RXRA, DMXL2, KCTD3

Gene list: ADAD1
adenosine deaminase domain containing 1 (NCBI Entrez Gene Database, 132612)
Link: https://ncbi.nlm.nih.gov/gene/132612
